Gene list: ADRA2B
Species: Homo sapiens
Database: Harmonizome dataset CM4AI KOLF21J CRISPRi Gene Perturbation Atlas
Description: adrenoceptor alpha 2B. This intronless gene encodes a seven-pass transmembrane protein. This protein is a member of a subfamily of G protein-coupled receptors that regulate neurotransmitter release from sympathetic nerves and from adrenergic neurons in the central nervous system. [provided by RefSeq, Apr 2014] (NCBI Entrez Gene Database, 151)
Set type: gene perturbation
Association: gene-gene perturbation associations by differential expression of gene A following perturbation of gene B
Measurement: gene expression by RNA-seq

Increased expression (289):
MAMDC4, ABCA10, ITGB3, RBM24, GLRB, PLD6, ADRA1B, ASMT, SOSTDC1, GIPR, LECT2, FZD9, S1PR1, SCGN, JOSD2, ABCC9, CX3CL1, RPA4, IRGM, RANBP3L, ECEL1, GGACT, KCTD4, ZNF99, GPRC6A,
SERPINB8, TM4SF18, GLB1L, TNFSF4, MISP3, IQCN, CPLX1, CTSF, TP53INP2, CFAP157, ART3, SLC4A9, SIRPB2, PLXDC1, HGD, TPPP, AKR7L, OR2A42, CYP4A22, OR5B12, SCN2B, CD19, SPAM1, PLIN4, SLC22A7,
PRELP, SERTM1, FABP1, CDKN2B, MTTP, CEP295NL, PTGER4, LCN10, CRIP1, RGPD1, CRH, MOGAT3, KHDC3L, TUBB1, KCNE1, TRIM72, MYOM2, ADAD2, SIGLEC1, MSC, FAM86B2, CNTNAP4, COL15A1, NEU4, LRRIQ4,
CIITA, ASPG, CELA1, CHRNG, SAXO4, STMN4, SPATA31C2, TAF9B, SLC2A9, APOBEC3H, TNFSF8, LITAFD, WNT16, GATA6, SYT15, DLK2, DNAAF1, ADGRG7, GBP2, DEFB109B, PNMA8C, SMIM45, PEAK3, TMEM225B, CARMIL3,
HJV, FAM240B, DERPC, ALPG, PLG, GDF7, LRRC71, FRK, SOX21, OR2A1, ISM2, FPR3, ANGPTL8, KBTBD13, SYCP2, COL19A1, SBK3, CD6, NAPSA, IZUMO1, CAPN14, PCDHB11, PABPC1L2A, FAM131C, C1QTNF1,
KLRF1, OR2A14, LRIT3, NPIPB9, CATSPER3, CALCA, GOLGA6L4, IRF9, TNFRSF13B, GNA15, TPSB2, CPA3, CREG2, TBXA2R, C2CD4D, APBB1IP, P2RY13, SPATA45, BCO1, VWA7, TEX19, PLET1, TMEM204, KRTAP5-11, DNAJB13,
SOWAHA, ERICH4, LYG2, S100A14, SPATA31E1, HSPA1L, NOX3, TIGD3, TBC1D10A, DHH, P2RX2, ARHGAP40, MEPE, ADAM12, CNR2, SMPD1, SLC17A6, ZPBP, CCDC170, ZNF112, CFH, ART1, CAPSL, NKX6-3, FBXO40,
SAMD9, HTR1B, B4GALNT1, CDH17, PRR20G, NT5C1B, CTSW, ADGRD1, PSG8, PFN4, ITGAM, CD86, LY6G5C, KRTAP13-4, HSF5, SPRN, GLT6D1, BOLL, PRSS53, BIN2, NPC1L1, NUTM2B, OR2H2, PATE1, FGF18,
OR14A16, DHRS2, STAB1, TMEM150B, SLC10A4, PPP1R3D, ATP6V0A4, FBXO39, SLC25A52, CISD3, ANKRD12, TIPE3, ACOT9, ZDBF2, CHGB, HRK, STAT4, DENND2D, FES, MAGEL2, RAB3IL1, PLAC8L1, EEF1A2, ADAMTS4, HMMR,
RHOBTB1, YPEL3, PTGFRN, AMPD2, SPIN1, CACTIN, UQCRC2, RELL2, DMC1, DRAXIN, MKRN1, EXD3, BRICD5, TRAIP, LYN, RBPJ, GPR137C, C1orf105, SEMG1, B9D1, SLC6A1, RGPD5, ESF1, MRPS22, TMEM117,
PLEKHM1, TEX11, CLUH, GNGT1, TGFB1I1, PPP1R26, KDM4B, SRGAP1, UBE2E1, FGFR3, RIOX2, XYLB, RBPMS2, GLYATL1, FAM120C, ARL6IP6, NCBP2AS2, AHCTF1, TMEM70, TOMM40, CASP7, PAPSS2, SMARCA5, SLC25A38, DNAAF5,
MOGAT1, ADPRS, PHOSPHO2, PIK3R2, SELENOS, PKD2, OSTC, SNRPB2, PRPF18, KALRN, CDH3, PLAC9, GPC5, TAX1BP1

Decreased expression (142):
- TMEM130 (transmembrane protein 130)
- HSD17B3 (hydroxysteroid 17-beta dehydrogenase 3)
- DCHS2 (dachsous cadherin-related 2)
- LTBR (lymphotoxin beta receptor)
- SAXO2 (stabilizer of axonemal microtubules 2)
- EVI2B (ecotropic viral integration site 2B)
- NACA2 (nascent polypeptide associated complex subunit alpha 2)
- TMBIM1 (transmembrane BAX inhibitor motif containing 1)
- COL11A2 (collagen type XI alpha 2 chain)
- TGFA (transforming growth factor alpha)
- CTTNBP2NL (CTTNBP2 N-terminal like)
- ABTB1 (ankyrin repeat and BTB domain containing 1)
- ABI3BP (ABI family member 3 binding protein)
- MMP28 (matrix metallopeptidase 28)
- SPN (sialophorin)
- FAM110D (family with sequence similarity 110 member D)
- UBQLN4 (ubiquilin 4)
- TCEANC (transcription elongation factor A N-terminal and central domain containing)
- CST6 (cystatin E/M)
- KCNJ12 (potassium inwardly rectifying channel subfamily J member 12)
- DGAT2 (diacylglycerol O-acyltransferase 2)
- RUFY4 (RUN and FYVE domain containing 4)
- ZNF547 (zinc finger protein 547)
- CKMT1B (creatine kinase, mitochondrial 1B)
- KIRREL2 (kirre like nephrin family adhesion molecule 2)
- H4C1 (H4 clustered histone 1)
- RAB27A (RAB27A, member RAS oncogene family)
- MINAR1 (membrane integral NOTCH2 associated receptor 1)
- SLC25A34 (solute carrier family 25 member 34)
- ELAVL4 (ELAV like RNA binding protein 4)
- ACHE (acetylcholinesterase (Yt blood group))
- COL6A6 (collagen type VI alpha 6 chain)
- BBS12 (Bardet-Biedl syndrome 12)
- PI15 (peptidase inhibitor 15)
- ARL13A (ARF like GTPase 13A)
- FCGBP (Fc gamma binding protein)
- ITGA11 (integrin subunit alpha 11)
- SFRP5 (secreted frizzled related protein 5)
- FETUB (fetuin B)
- TMC3 (transmembrane channel like 3)
- SNTA1 (syntrophin alpha 1)
- ADAMTSL1 (ADAMTS like 1)
- TMEM158 (transmembrane protein 158)
- DDT (D-dopachrome tautomerase)
- TAF1 (TATA-box binding protein associated factor 1)
- DLGAP1 (DLG associated protein 1)
- GADD45A (growth arrest and DNA damage inducible alpha)
- DLG4 (discs large MAGUK scaffold protein 4)
- C12orf57 (chromosome 12 open reading frame 57)
- SULT1A1 (sulfotransferase family 1A member 1)
- CBY3 (chibby family member 3)
- SLC5A5 (solute carrier family 5 member 5)
- DHX37 (DEAH-box helicase 37)
- DSC3 (desmocollin 3)
- ARHGEF18 (Rho/Rac guanine nucleotide exchange factor 18)
- USP42 (ubiquitin specific peptidase 42)
- DDHD2 (DDHD domain containing 2)
- WEE1 (WEE1 G2 checkpoint kinase)
- NUP35 (nucleoporin 35)
- PPP3CA (protein phosphatase 3 catalytic subunit alpha)
- NBPF3 (NBPF member 3)
- ZNF383 (zinc finger protein 383)
- GOPC (golgi associated PDZ and coiled-coil motif containing)
- ZNF175 (zinc finger protein 175)
- RGS14 (regulator of G protein signaling 14)
- ZFP2 (ZFP2 zinc finger protein)
- MYLK4 (myosin light chain kinase family member 4)
- B9D2 (B9 domain containing 2)
- MXRA8 (matrix remodeling associated 8)
- BEND5 (BEN domain containing 5)
- TMCC2 (transmembrane and coiled-coil domain family 2)
- MITF (melanocyte inducing transcription factor)
- PANX2 (pannexin 2)
- ZNF564 (zinc finger protein 564)
- LAMTOR2 (late endosomal/lysosomal adaptor, MAPK and MTOR activator 2)
- NR2F6 (nuclear receptor subfamily 2 group F member 6)
- ADGRB2 (adhesion G protein-coupled receptor B2)
- STARD10 (StAR related lipid transfer domain containing 10)
- POMP (proteasome maturation protein)
- GRK4 (G protein-coupled receptor kinase 4)
- KEL (Kell metallo-endopeptidase (Kell blood group))
- DPYS (dihydropyrimidinase)
- ASGR1 (asialoglycoprotein receptor 1)
- CXCL17 (C-X-C motif chemokine ligand 17)
- ACTL6B (actin like 6B)
- TSACC (TSSK6 activating cochaperone)
- PLEKHA7 (pleckstrin homology domain containing A7)
- IL13RA1 (interleukin 13 receptor subunit alpha 1)
- GALNT14 (polypeptide N-acetylgalactosaminyltransferase 14)
- VASN (vasorin)
- GLS2 (glutaminase 2)
- SLFN12 (schlafen family member 12)
- PBXIP1 (PBX homeobox interacting protein 1)
- CHSY1 (chondroitin sulfate synthase 1)
- KNTC1 (kinetochore associated 1)
- SNTB2 (syntrophin beta 2)
- PLPP2 (phospholipid phosphatase 2)
- RNPC3 (RNA binding region (RNP1, RRM) containing 3)
- NACC1 (nucleus accumbens associated 1)
- MED31 (mediator complex subunit 31)
- CCDC127 (coiled-coil domain containing 127)
- ANKRD13D (ankyrin repeat domain 13D)
- MAP4K2 (mitogen-activated protein kinase kinase kinase kinase 2)
- P4HTM (prolyl 4-hydroxylase, transmembrane)
- TIPARP (TCDD inducible poly(ADP-ribose) polymerase)
- CALCOCO1 (calcium binding and coiled-coil domain 1)
- NEIL2 (nei like DNA glycosylase 2)
- CDR2 (cerebellar degeneration related protein 2)
- BCKDK (branched chain keto acid dehydrogenase kinase)
- FHDC1 (FH2 domain containing 1)
- WDR81 (WD repeat domain 81)
- PDE12 (phosphodiesterase 12)
- HBP1 (HMG-box transcription factor 1)
- C2orf15 (chromosome 2 open reading frame 15)
- ROBO2 (roundabout guidance receptor 2)
- MRPS15 (mitochondrial ribosomal protein S15)
- ACAP3 (ArfGAP with coiled-coil, ankyrin repeat and PH domains 3)
- KLHL7 (kelch like family member 7)
- MRPS18A (mitochondrial ribosomal protein S18A)
- CCNK (cyclin K)
- HSPB1 (heat shock protein family B (small) member 1)
- MTCH1 (mitochondrial carrier 1)
- ADAT1 (adenosine deaminase tRNA specific 1)
- UBE2C (ubiquitin conjugating enzyme E2 C)
- RPIA (ribose 5-phosphate isomerase A)
- DUSP4 (dual specificity phosphatase 4)
- CLYBL (citramalyl-CoA lyase)
- DDX19A (DEAD-box helicase 19A)
- CCDC40 (coiled-coil domain 40 molecular ruler complex subunit)
- DYNC2LI1 (dynein cytoplasmic 2 light intermediate chain 1)
- SH3PXD2B (SH3 and PX domains 2B)
- SRP14 (signal recognition particle 14)
- SFMBT1 (Scm like with four mbt domains 1)
- DYRK2 (dual specificity tyrosine phosphorylation regulated kinase 2)
- P3H2 (prolyl 3-hydroxylase 2)
- RFWD3 (ring finger and WD repeat domain 3)
- DBN1 (drebrin 1)
- DUSP5 (dual specificity phosphatase 5)
- ATP12A (ATPase H+/K+ transporting non-gastric alpha2 subunit)
- ENDOG (endonuclease G)
- SLC39A6 (solute carrier family 39 member 6)
- THRA (thyroid hormone receptor alpha)
